# KLF6

Organism: Homo sapiens
Source: Enrichr library LINCS L1000 CRISPR KO Consensus Sigs
Set type: genes differentially expressed after knockdown, knockout, mutation or overexpression of the named gene
Resource: https://maayanlab.cloud/sigcom-lincs/#/Download

Up-regulated or higher (241):
ABCA5, ABHD2, ABHD3, ADARB1, ADCY1, ADGRF5, ADRB2, ADRM1, AGAP1, AKAP9, AKR1C1, AKR1C2, ANKRD11, AP3D1, APLP2, APOLD1, ARHGEF40, ASNS, ATP1B1, ATP2A2, ATP9A, ATXN7, BAZ2A, BEX1, BTBD3,
C4BPA, CBX1, CCDC88A, CCN1, CCNL2, CD55, CIT, COL2A1, COL4A1, COL4A2, CREBZF, CSAD, CTSA, CUX1, CYP4B1, DCLK1, DDAH1, DICER1, DLC1, DMXL2, DNAJC2, DNM1, DNMT1, DOCK9, DROSHA,
DYNC1H1, EFR3A, EGFL6, EGR1, ELAC2, EML3, ENTPD4, EPCAM, EPS8, EXOC7, EXPH5, EZR, FARP1, FBLN2, FBXW12, FGA, FGG, FIP1L1, FN1, FOXD1, FTH1, FZD2, GABRE, GADD45A, GAPDH,
GAREM1, GLS2, GNA11, GNAS, GOLGA8A, GSE1, GSTA1, GUSB, HAUS3, HELZ, HERC2, HIC2, HIP1R, HMGN3, HMOX1, HOXC6, HSPA1A, IER5, IGF2BP3, IGF2R, IL6, INPPL1, IRS2, ISG15, KIF5B,
KLHDC10, KPNB1, KRT18, LAMA5, LEF1, LOXL1, LPCAT1, LRPAP1, LY6E, MAEA, MAGEA1, MAGEA12, MAGEA3, MAGEA4, MAGEA6, MAGEB2, MAGED1, MAOA, MAP7, MEIS1, MET, MGLL, MMP1, MSX1, MTCL1,
MTMR3, MYC, MYO6, NADK, NBEA, NBPF10, NCOR2, NELFA, NFATC3, NOTCH2, NOTCH2NLA, NPEPL1, NPTN, NXN, OTUD3, PAN2, PAX5, PAXIP1, PCGF3, PDGFC, PEG10, PFDN2, PHACTR2, PHF20L1, PHIP,
PHKA2, PI4KA, PIAS3, PICALM, PIKFYVE, PILRB, PLEKHA5, PLXNA1, PLXND1, PNN, POSTN, PROM1, PRRC2C, PSMD4, PTPN13, PUDP, RABEP2, RASA4, RBCK1, RBM26, RBM6, REV3L, RGS16, RHOBTB3, RIN2,
RRAGA, SCAF4, SCD5, SCGB1A1, SCGB2A1, SERPINA1, SETD5, SF3B2, SFTPA2, SFTPB, SFTPD, SGK1, SIDT2, SKP2, SLBP, SLC20A1, SLC24A3, SLC25A6, SLC2A6, SMARCC2, SMC1A, SMURF1, SNRNP200, SNX1, SPAG9,
SPG7, SPOCK1, SSX1, STC2, STIP1, STK25, STK39, STX3, SUGP2, SYCP2, SYNGR3, TBL1X, TCERG1, TCTA, TENT4A, TENT5A, TFF3, TGFBI, TIMP1, TIMP3, TJP2, TMSB15A, TNS3, TP53BP2, TRIO,
TRRAP, TSC2, TTR, TUBGCP3, TUFT1, TXNRD1, UBA1, UBE2Q1, VPS13B, WASL, YBX3, ZCCHC2, ZDHHC11, ZNF160, ZNF512B, ZNF83

Down-regulated or lower (243):
ABLIM1, ACAT2, ACOX2, ACTG2, ADD3, ADIRF, AGPAT1, AK4, AKAP12, AKR1B10, ALCAM, ANXA1, AOC1, ARHGAP15, ASH2L, ASNSD1, ATP10B, ATP6V1D, ATRAID, AZGP1, B3GNT2, BACE2, BAMBI, BCL2A1, BPHL,
C1QBP, C7, CA2, CALB1, CARHSP1, CASP1, CD2, CD300A, CD48, CD59, CDC42, CDH3, CEACAM1, CEMIP, CFI, CHEK2, CLIC5, CLTB, CMPK1, COLEC11, CREBL2, CRELD2, CRIPT, CRYAB, CSGALNACT1,
CSRP1, CSTA, CTSD, CTSS, CXCL12, CXCL14, CXCL5, CYBA, DCTPP1, DCUN1D4, DERL2, DHCR24, DHRS2, DHRS3, DIRAS3, DNAJB9, DNTT, DPEP1, DYNLT3, DYRK4, EAF2, EAPP, EEF1A2, EIF1AY, EIF4EBP1,
EIF5A, EPS8L3, ETHE1, EVI2A, FABP7, FAM162A, FAM171A1, FCER1A, FCGBP, FERMT1, FST, FUT8, FXYD5, GATM, GBP2, GCA, GEMIN2, GJA1, GPM6B, GPR137B, GPX1, GSTO1, GYPC, HBD, HIGD1A,
HSD17B8, HTRA1, ICAM2, ICAM3, ID3, ID4, IDH2, IDI1, IFITM1, IFITM2, IFRD2, IL15, IL2RG, IL6ST, IL7R, ISG20, JCHAIN, KCNN4, KDM5D, KIF5C, KLK10, KLK8, KRCC1, KRT14, KRT23,
KRT81, LAGE3, LAPTM5, LCN2, LPAR6, LSM2, LSP1, LST1, LTB, LTF, LXN, LY96, MAGT1, MAL, MAT2B, MDFIC, MMD, MME, MMP12, MRPL39, MRPS11, MRPS16, MSMO1, NAT1, NEBL,
NELL2, NPHS2, NRN1, NSG1, NUDT4, OLFM4, OPTN, PADI2, PCSK1N, PDE4B, PDLIM3, PDZK1IP1, PEG3, PI3, PITPNC1, PJA2, PLA2G2A, PLGRKT, PLK1, PLN, PLP1, PLPBP, PMP2, POLR2I, PPBP,
PPP3CB, PRKACB, PRKCQ, PRKD1, PSME1, RARRES1, RBP1, RCN1, RNASE6, RNF144A, RNF167, RPP40, RPS4Y1, S100A7, S100A8, S100B, S100P, SDC1, SDHAF1, SELENOT, SELENOW, SELL, SEMA3B, SERPINA3, SERPINE2,
SFRP1, SGCB, SIRT5, SKP1, SLAMF7, SLC4A1, SLC5A6, SLN, SORBS1, SOX10, SPINT2, SPOCK2, SRPX, SRPX2, STEAP1, STK10, STK17A, STN1, STOM, SULT1B1, TARBP1, TCEAL1, TCEAL2, TF, TFF1,
TGFBR2, TMEM38B, TMEM45A, TMEM47, TP53I3, TPM4, TSPAN8, TUBB2A, TXNDC9, TYRP1, UGP2, UMOD, VCAM1, VWA5A, WWTR1, YPEL5, ZDHHC6, ZNF274
